Organism: Homo sapiens
Source: Enrichr library RNAseq Automatic GEO Signatures Human
Set type: genes differentially expressed between conditions of a GEO RNA-seq study

Up-regulated or higher (250):
ABC13-48559800H2.1, ABHD1, AC004386.4, AC007318.5, AC008565.1, AC009022.1, AC027612.6, AC092933.4, ACO2, ACTG1P9, ADORA2A, AKIRIN1, ANKRD36C, ARHGAP35, B4GALT1, BACH2, BCAS3, BICD2, BICRA, BLOC1S6, BMS1P16, BTBD7P1, C1orf116, C1orf21, CALB1,
CALML4, CASP7, CATSPER2P1, CCDC126, CD164, CDC20P1, CDK14, CEBPD, CEP170, CEP170P1, CEP20, CFAP92, CHRM3, CLDN19, CT45A6, CTD-3074O7.11, CTSC, CYP27A1, DDHD1, DENND11, DIAPH2, DNM3, DOCK4, DPH3, DSP,
ECI1, EIF3FP3, EMC6, ENPP6, EPB41, FBXO45, FGG, FKBP11, FKBP14, FLG2, FNBP1L, FOXK1, FOXO1, FOXP4, FRAT2, FRMD4B, FRZB, FTO, G3BP2, GAGE12E, GAL, GALNT17, GALNT2, GANAB, GAPDHP40,
GCM1, GLI3, GOLGA8K, GPNMB, HEATR4, HEBP2, HIPK1, HIPK2, HLA-DQB1, HMGB1P39, HOXC4, HPGD, HSD17B7P2, HSDL2, HYPK, JADE3, JAG1, KCNK1, KDM2A, KLF13, KLHDC10, KLHL41, KMT2C, LANCL3, LATS2,
LILRA6, LMCD1, LMTK3, LPCAT1, LPL, LPP, LTBP1, LY6G5C, MAL2, MAMDC2, MAN1A1, MAP3K2, MAPK13, MARCKS, MARK2P8, MBD6, MEX3D, MFSD1P1, MGP, MKNK2, MS4A4E, MSX1, MTA1, MTRNR2L1, MTRNR2L4,
MTRNR2L8, MYPOP, NACC1, NFIA, NHSL3, NOC2LP1, NR6A1, NREP, NRP2, ONECUT2, OPN3, OR6L2P, PACRG, PAQR9, PELI2, PERP, PEX3, PGCKA1, PHKG1, PKDREJ, PKP2, PLA2G12A, PLAC1, PLCL1, PLEKHA8,
PLEKHB2, POU2F1, PPARA, PPIAP22, PPM1K, PPP1R14B, PPT2-EGFL8, PRDX4, PRKCA, PSD3, PTPN14, PTPRJ, RAB22A, RAB2A, RAC1, RBAK, RBM7, RHOXF2, RNF150, RNF44, RP1-34L19.1, RP11-1070B7.1, RP11-111F5.2, RP11-159J3.1, RP11-163E9.2,
RP11-175B9.3, RP11-24B13.2, RP11-331G2.6, RP11-38C17.1, RP11-446E24.4, RP11-458D21.5, RP11-468E2.2, RP11-497H16.5, RP11-575G13.2, RP11-618P17.4, RP11-823P9.3, RP4-569D19.5, RPSAP14, RRN3P2, S1PR1, SALL4, SDR16C5, SEC24B, SGTB, SHTN1, SIGLEC15, SIPA1L2, SLC17A5, SLC28A2, SLC44A3-AS1,
SLC8A3, SNRNP48, SNX22, STAC3, STIMATE-MUSTN1, STX12, STX2, SVIL, SYCP2L, SYTL5, TAF5, TBC1D3, TBC1D9, TBCAP3, TBL1X, TCF3, TEX14BP, TFPI2, TGFBR3, THRB, TLX3, TMSB4XP4, TPM4, TRAK1, TRIB2,
TRIM72, TRIM73, TRPS1, TSHZ2, UBXN7, UNC5CL, UST, UTRN, VASP, VEGFC, VEZF1, VOPP1, VPS26C, ZBTB7A, ZCCHC2, ZCCHC3, ZDHHC18, ZNF184, ZNF227, ZNF267, ZNF625-ZNF20, ZNF664, ZNF845, ZSCAN29, ZW10

Down-regulated or lower (250):
CTSO, GALE, ABCA4, H4C15, INKA2, TOR1A, PODNL1, RIMBP3B, SMIM10L1, APOBEC3H, MAG, HKDC1, RP5-1028K7.3, MATN1, LHX1, AEN, RABGGTA, NQO1, RP11-426K3.1, ZNF672, TAF9B, FNTB, RRM2B, WNT5A, GPR137,
H4C14, ACTBL2, GPR20, TIGAR, CFAP184, TXNRD2, SLC23A1, NLRX1, AMIGO3, GLDN, NPY4R, CCRL2, CYSRT1, FAM187A, NEK8, ATXN10, HEXD, CFAP73, IKBKG, GOLGA8O, CTSS, DGCR6L, BCAN, DOK7, DLX1,
LFNG, METTL1, HMGB3P14, PJVK, ZC3H7B, ARHGEF17, GJB5, MUC2, TRNP1, AIM2, MDGA1, CD177, SLC67A1-AS, SCAMP5, TP53I3, IL24, RP5-860F19.8, GSTT2B, F8, SLC29A3, CCDC78, WWC3, TEN1, ATOH8, OGDH,
PGD, MUC5AC, MRPL27, SLC36A1, UNC5A, TRIM22, ZNF362, AK3P5, TMEM86A, SMAD1, RIPOR3, MBD3, DNAAF19, ANKMY1, FXYD3, ADGRG5, GRIN1, ACE, SLC12A8, P2RY2, CLBA1, KCTD17, SSC4D, SHBG, PPEF2,
CARD9, DOCK8, BRD3OS, TM2D2, NECAP1, LPAR5, CYFIP2, ACER2, BP-21264C1.1, NAGK, SLC25A45, APOL3, GPR158, LYNX1, VAV2, C20orf141, MYL5, GNA15, HHAT, TRA2A, INO80C, F2RL2, ESRRAP2, RP5-878I13.2, LRRC45,
SLC6A17, SLC46A1, MST1, UBXN11, BTBD6, CRACR2B, BEST2, SLC68A1, ZNF319, TTC4, RABEP2, HTR1D, ST6GAL1, SMAD6, LRRC14, VIPR1, ALDH1A3, SNX12, STYXL2, UBE2QL1, PEX10, GDF15, CLDN23, CHMP6, SLC22A4,
OVCA2, AQP1, GCDH, TTYH2, RNF25, ATF5, TLCD1, ARFGAP2, ZBTB45P2, PSMB10, RAB23, FAAP100, SLC43A3, PCYT2, BEND6, NUS1P1, GSAP, GLTPD2, AC026348.1, CD79B, NPY4R2, RAB15, AVPR2, THAP7, ACOX2,
TSNAXIP1, KSR1, SNRNP35, ERMAP, AP3B2, RP11-453E17.3, DLX3, PRXL2B, AP5S1, COA3, AP5B1, EVI2B, CLCA2, TEDC1, AKIP1, PCYT1A, LOXL4, NMNAT2, CCDC71, COL16A1, UHMK1, KLHL22, STRA6, GPSM3, TSSK5P,
AC000078.5, PUDP, IGFN1, FAM120AOS, CTD-2616J11.11, GPR87, ELP6, TMEM250, TMEM234, KRT81, KRT7, SPOCK2, DBNL, RP11-29H23.5, VMO1, RP5-1061H20.3, CYGB, SLC16A5, CDK20, RNF224, PPP1R3F, RAB36, RP11-495P10.9, AC112497.1, CES2,
IRF5, AHRR, ARSI, CATSPER1, PYCR3, RDH10, DCP1B, MTHFS, TCHP, SESN1, TRAF1, B4GAT1, TYSND1, RP11-415I12.2, DCST1, TRIM54, D2HGDH, CLCF1, RPS27L, NUDT17, HDHD2, DHX35, RP11-73M18.2, TK2, ZSCAN16

Gene set: Ythdc1 Srsf1 Srsf7 Srsf9 GSE71095 2
Study: GSE71095
